# BRD-K33379087_tivantinib_HA1E_24_h_3.33_um

Organism: Homo sapiens
Source: Harmonizome dataset LINCS L1000 CMAP Signatures of Differentially Expressed Genes for Small Molecules
Set type: small molecule perturbation
Association: gene-small molecule associations by differential expression of gene following small molecule perturbation
Measurement: gene expression by L1000 assay

Increased expression (44):
1060P11.3, ADO, AZGP1, BMI1, CAB39, CCND2, CDKN1A, CREM, CXCL8, DACH1, DUSP22, DUSP6, FABP5, FAR2, FOSL1, GDF15, H2BC12, H2BC12L, HMOX1, HPCAL1, HSD17B2, MEF2C, MELK, MT1M, MTSS1,
NR2F1, PAN2, PHLDA1, PRSS2, PTX3, RGS2, SCD5, SLC16A6, SLC7A11, SMAD3, SOX9, SPRED2, SPRY2, SPRY4, SRPX, SYNJ2, TIPARP, TM4SF1, ZDHHC11

Decreased expression (85):
- AHNAK2 (AHNAK nucleoprotein 2)
- AK4 (adenylate kinase 4)
- BCHE (butyrylcholinesterase)
- BGN (biglycan)
- BNIP3 (BCL2 interacting protein 3)
- CADM1 (cell adhesion molecule 1)
- CALD1 (caldesmon 1)
- CAV2 (caveolin 2)
- CCDC92 (coiled-coil domain containing 92)
- CDCA4 (cell division cycle associated 4)
- CDK1 (cyclin dependent kinase 1)
- CLIC3 (CLIC family member 3)
- CMAHP (cytidine monophospho-N-acetylneuraminic acid hydroxylase, pseudogene)
- COL1A2 (collagen type I alpha 2 chain)
- COL5A1 (collagen type V alpha 1 chain)
- COL5A2 (collagen type V alpha 2 chain)
- COL6A1 (collagen type VI alpha 1 chain)
- CTSB (cathepsin B)
- CXCL10 (C-X-C motif chemokine ligand 10)
- DEFB1 (defensin beta 1)
- EDN1 (endothelin 1)
- EIF5A (eukaryotic translation initiation factor 5A)
- ENO1 (enolase 1)
- ENO2 (enolase 2)
- EPHA3 (EPH receptor A3)
- FDFT1 (farnesyl-diphosphate farnesyltransferase 1)
- FGFBP1 (fibroblast growth factor binding protein 1)
- FLNA (filamin A)
- FN1 (fibronectin 1)
- FZD6 (frizzled class receptor 6)
- GBP1 (guanylate binding protein 1)
- GPNMB (glycoprotein nmb)
- GUCY1A1 (guanylate cyclase 1 soluble subunit alpha 1)
- HLA-DQA1 (major histocompatibility complex, class II, DQ alpha 1)
- HMGCS1 (3-hydroxy-3-methylglutaryl-CoA synthase 1)
- HSPA2 (heat shock protein family A (Hsp70) member 2)
- IDH2 (isocitrate dehydrogenase (NADP(+)) 2)
- IGFBP3 (insulin like growth factor binding protein 3)
- IGFBP5 (insulin like growth factor binding protein 5)
- KLF10 (KLF transcription factor 10)
- LAPTM4B (lysosomal protein transmembrane 4 beta)
- LGALS3BP (galectin 3 binding protein)
- LST1 (leukocyte specific transcript 1)
- LYZ (lysozyme)
- MAFB (MAF bZIP transcription factor B)
- MAOA (monoamine oxidase A)
- MGP (matrix Gla protein)
- MME (membrane metalloendopeptidase)
- MMP12 (matrix metallopeptidase 12)
- MSMO1 (methylsterol monooxygenase 1)
- MXRA5 (matrix remodeling associated 5)
- MYH10 (myosin heavy chain 10)
- NR1H2 (nuclear receptor subfamily 1 group H member 2)
- NREP (neuronal regeneration related protein)
- P4HA2 (prolyl 4-hydroxylase subunit alpha 2)
- PCP4 (Purkinje cell protein 4)
- PDLIM4 (PDZ and LIM domain 4)
- PDZK1IP1 (PDZK1 interacting protein 1)
- PGM1 (phosphoglucomutase 1)
- PLOD2 (procollagen-lysine,2-oxoglutarate 5-dioxygenase 2)
- PPBP (pro-platelet basic protein)
- PPIB (peptidylprolyl isomerase B)
- PPIC (peptidylprolyl isomerase C)
- PRKCI (protein kinase C iota)
- ROBO1 (roundabout guidance receptor 1)
- SCNN1A (sodium channel epithelial 1 subunit alpha)
- SERPINA1 (serpin family A member 1)
- SERPINB9 (serpin family B member 9)
- SLC26A2 (solute carrier family 26 member 2)
- SMAD1 (SMAD family member 1)
- SPON2 (spondin 2)
- SQLE (squalene epoxidase)
- SULF1 (sulfatase 1)
- TACSTD2 (tumor associated calcium signal transducer 2)
- TAGLN2 (transgelin 2)
- TARBP1 (tRNA guanosine 2 -O-methyltransferase TARBP1)
- TES (testin LIM domain protein)
- THY1 (Thy-1 cell surface antigen)
- TNFAIP2 (TNF alpha induced protein 2)
- TNS1 (tensin 1)
- TOP2A (DNA topoisomerase II alpha)
- TXNIP (thioredoxin interacting protein)
- UBE2A (ubiquitin conjugating enzyme E2 A)
- UCHL1 (ubiquitin C-terminal hydrolase L1)
- WFDC2 (WAP four-disulfide core domain 2)
